Organism: Homo sapiens
Source: Harmonizome dataset LINCS L1000 CMAP Chemical Perturbation Consensus Signatures
Set type: small molecule perturbation
Association: gene-small molecule associations by differential expression of gene following small molecule perturbation
Measurement: gene expression by L1000 assay

Increased expression (150):
- NISCH (nischarin)
- SUPT16H (SPT16 homolog, facilitates chromatin remodeling subunit)
- PSRC1 (proline and serine rich coiled-coil 1)
- METTL17 (methyltransferase like 17)
- CDCA3 (cell division cycle associated 3)
- TASOR (transcription activation suppressor)
- RBM25 (RNA binding motif protein 25)
- TRIP10 (thyroid hormone receptor interactor 10)
- RAD54B (RAD54 homolog B)
- PGS1 (phosphatidylglycerophosphate synthase 1)
- UBTF (upstream binding transcription factor)
- RFX7 (regulatory factor X7)
- HOXA10 (homeobox A10)
- TROAP (trophinin associated protein)
- TMEM120B (transmembrane protein 120B)
- PIAS3 (protein inhibitor of activated STAT 3)
- METTL3 (methyltransferase 3, N6-adenosine-methyltransferase complex catalytic subunit)
- GTSE1 (G2 and S-phase expressed 1)
- TERF1 (telomeric repeat binding factor 1)
- MDN1 (midasin AAA ATPase 1)
- LMNB1 (lamin B1)
- SUOX (sulfite oxidase)
- SGSM2 (small G protein signaling modulator 2)
- CAD (carbamoyl-phosphate synthetase 2, aspartate transcarbamylase, and dihydroorotase)
- PSMB5 (proteasome 20S subunit beta 5)
- DDX41 (DEAD-box helicase 41)
- HPS6 (HPS6 biogenesis of lysosomal organelles complex 2 subunit 3)
- ZMYM3 (zinc finger MYM-type containing 3)
- SAP30L-AS1 (SAP30L and GALNT10 antisense RNA 1)
- ACIN1 (apoptotic chromatin condensation inducer 1)
- FASTKD1 (FASTK mitochondrial RNA regulator 1)
- FAM193B (family with sequence similarity 193 member B)
- PLCB4 (phospholipase C beta 4)
- SH2D2A (SH2 domain containing 2A)
- JADE2 (jade family PHD finger 2)
- POMT1 (protein O-mannosyltransferase 1)
- PIP4K2B (phosphatidylinositol-5-phosphate 4-kinase type 2 beta)
- NUP62 (nucleoporin 62)
- TMEM177 (transmembrane protein 177)
- TNIP3 (TNFAIP3 interacting protein 3)
- GGA3 (golgi associated, gamma adaptin ear containing, ARF binding protein 3)
- DCAF15 (DDB1 and CUL4 associated factor 15)
- TNFRSF8 (TNF receptor superfamily member 8)
- RNF31 (ring finger protein 31)
- POLA2 (DNA polymerase alpha 2, accessory subunit)
- MYH4 (myosin heavy chain 4)
- WDR3 (WD repeat domain 3)
- KRTAP5-9 (keratin associated protein 5-9)
- TBC1D2B (TBC1 domain family member 2B)
- AP5M1 (adaptor related protein complex 5 subunit mu 1)
- LPAL2 (lipoprotein(a) like 2 (pseudogene))
- SPDL1 (spindle apparatus coiled-coil protein 1)
- OXTR (oxytocin receptor)
- PIDD1 (p53-induced death domain protein 1)
- LPO (lactoperoxidase)
- PTPN9 (protein tyrosine phosphatase non-receptor type 9)
- TPX2 (TPX2 microtubule nucleation factor)
- SH2D4A (SH2 domain containing 4A)
- IL12B (interleukin 12B)
- BICD1 (BICD cargo adaptor 1)
- PCDHGC3 (protocadherin gamma subfamily C, 3)
- CYBC1 (cytochrome b-245 chaperone 1)
- NEMF (nuclear export mediator factor)
- ST3GAL2 (ST3 beta-galactoside alpha-2,3-sialyltransferase 2)
- WDR77 (WD repeat domain 77)
- ESPL1 (extra spindle pole bodies like 1, separase)
- SCRN3 (secernin 3)
- TRIM22 (tripartite motif containing 22)
- ORC2 (origin recognition complex subunit 2)
- RAD54L2 (RAD54 like 2)
- SETD1B (SET domain containing 1B, histone lysine methyltransferase)
- NF1 (neurofibromin 1)
- ZNF587 (zinc finger protein 587)
- COL7A1 (collagen type VII alpha 1 chain)
- ITSN1 (intersectin 1)
- NDST1 (N-deacetylase and N-sulfotransferase 1)
- PSG5 (pregnancy specific beta-1-glycoprotein 5)
- MSC (musculin)
- PLK1 (polo like kinase 1)
- HMGB3 (high mobility group box 3)
- NPLOC4 (NPL4 homolog, ubiquitin recognition factor)
- PLXNA1 (plexin A1)
- LTBP2 (latent transforming growth factor beta binding protein 2)
- LMNB2 (lamin B2)
- SNORA21 (small nucleolar RNA, H/ACA box 21)
- CBX5 (chromobox 5)
- USP34 (ubiquitin specific peptidase 34)
- PRRC2A (proline rich coiled-coil 2A)
- PAXBP1 (PAX3 and PAX7 binding protein 1)
- VGLL3 (vestigial like family member 3)
- DOCK6 (dedicator of cytokinesis 6)
- CTPS1 (CTP synthase 1)
- CFTR (CF transmembrane conductance regulator)
- EFNA5 (ephrin A5)
- C2orf68 (chromosome 2 open reading frame 68)
- ARHGAP11A (Rho GTPase activating protein 11A)
- SMR3A (submaxillary gland androgen regulated protein 3A)
- TBCD (tubulin folding cofactor D)
- PIK3R2 (phosphoinositide-3-kinase regulatory subunit 2)
- PRICKLE3 (prickle planar cell polarity protein 3)
- APOBEC3C (apolipoprotein B mRNA editing enzyme catalytic subunit 3C)
- KMT2B (lysine methyltransferase 2B)
- CCDC102B (coiled-coil domain containing 102B)
- PGPEP1 (pyroglutamyl-peptidase I)
- PNPLA6 (patatin like domain 6, lysophospholipase)
- DNAAF2 (dynein axonemal assembly factor 2)
- CAPZA1 (capping actin protein of muscle Z-line subunit alpha 1)
- WDR59 (WD repeat domain 59)
- USP22 (ubiquitin specific peptidase 22)
- CAPN15 (calpain 15)
- HDAC9 (histone deacetylase 9)
- STX16 (syntaxin 16)
- UBR5 (ubiquitin protein ligase E3 component n-recognin 5)
- KPNA3 (karyopherin subunit alpha 3)
- PPP4R1 (protein phosphatase 4 regulatory subunit 1)
- MTCL2 (microtubule crosslinking factor 2)
- DHX16 (DEAH-box helicase 16)
- PNN (pinin, desmosome associated protein)
- NSD1 (nuclear receptor binding SET domain protein 1)
- RECK (reversion inducing cysteine rich protein with kazal motifs)
- SLC9A3 (solute carrier family 9 member A3)
- FOXL2 (forkhead box L2)
- TRAM2 (translocation associated membrane protein 2)
- BUB1 (BUB1 mitotic checkpoint serine/threonine kinase)
- GBP1 (guanylate binding protein 1)
- RHOBTB3 (Rho related BTB domain containing 3)
- PURA (purine rich element binding protein A)
- SMARCA4 (SWI/SNF related BAF chromatin remodeling complex subunit ATPase 4)
- STEAP3 (STEAP3 metalloreductase)
- LATS1 (large tumor suppressor kinase 1)
- SENP3 (SUMO specific peptidase 3)
- ARID1A (AT-rich interaction domain 1A)
- DKK2 (dickkopf Wnt signaling pathway inhibitor 2)
- SLC34A2 (solute carrier family 34 member 2)
- SF3B4 (splicing factor 3b subunit 4)
- RBM26 (RNA binding motif protein 26)
- AFDN-DT (AFDN divergent transcript)
- SZT2 (SZT2 subunit of KICSTOR complex)
- DMXL1 (Dmx like 1)
- AICDA (activation induced cytidine deaminase)
- KLHL3 (kelch like family member 3)
- NUP42 (nucleoporin 42)
- POU5F1B (POU class 5 homeobox 1B)
- HIGD2A (HIG1 hypoxia inducible domain family member 2A)
- TTC31 (tetratricopeptide repeat domain 31)
- SLAMF1 (signaling lymphocytic activation molecule family member 1)
- VAC14 (VAC14 component of PIKFYVE complex)
- NDUFAF5 (NADH:ubiquinone oxidoreductase complex assembly factor 5)
- DEAF1 (DEAF1 transcription factor)
- PCNX1 (pecanex 1)

Decreased expression (168):
ATF3, NR4A3, MAFF, TSC22D3, RGS2, HERPUD1, PPP1R15A, MANF, CSF2, PLAUR, KLHL21, HBEGF, XBP1, DDIT4, HMGCS1, GEM, MXI1, NFIL3, SAT1, DYRK3, DLX2, BHLHE40, CD55, PTN, RHOB,
KRT34, HSPA1L, CNPPD1, DAP3, HBP1, ARHGEF2, EIF1, MSMO1, IDI1, ZNF394, LYZ, IL11, ISG20, CHIC2, HSD17B7, ERO1B, TNFAIP3, UBB, HSPA6, FOS, TIAM1, GLA, SDF2L1, SPCS3, CDR2,
NDEL1, DNAJC1, IFRD1, CHAC1, FCER1G, DNAJB9, CLCN3, UGDH, TSC22D1, CEBPB, HYOU1, HEXB, CERS6, NUPR1, MMP1, ESM1, JUND, GNPDA1, TPT1, LARP6, NDRG1, PLVAP, SPINT2, HMGCR, SNCA,
PNP, LZTFL1, DDOST, RAB32, A2M, NR4A1, STAM, HSPA5, SMOX, OSER1, GPM6B, SLC3A2, PFKFB2, NSDHL, NMB, RFPL3, SPACA9, NUP58, UPP1, NEU1, INHBA, SLA, NFKBIE, NANS, DUSP5,
SIK1, BACH1, CYP51A1, IL1B, PMP22, BTG1, PSAP, KDM3A, TRIP4, HLA-A, PHYHIP, IL24, DNAJC3, GMFG, ZNF165, ELMO1, KLF2, QDPR, AGPAT4, ANKRD1, FOXO3, THBD, CHRNB1, DNAJB1, CEBPG,
AVPI1, FBXL14, KLF6, TUBA1A, CETN2, IDI2-AS1, STX12, KRT75, SIAH2, GLRX2, SPAG9, FOSL1, PTPRE, MAP1LC3B, ERP29, ASNS, CRELD2, OARD1, TESK2, CXCL8, FICD, HSPA13, ZNF473, CDKN2D, ITCH,
CCDC92, YARS1, SNRK, OCRL, P3H2, MAFB, HDAC5, SPINK4, RND1, DDX10, AGTPBP1, CYB5R1, LEF1, GADD45B, PDIA4, IL33R, RHOQ, ZRSR2

Gene set: BRD-K01283689
